Oxetane
Homo sapiens, Enrichr library LINCS L1000 Chem Pert Consensus Sigs

Set type: genes differentially expressed after treatment with a drug or compound
Resource: https://maayanlab.cloud/sigcom-lincs/#/Download

Up-regulated or higher (248):
TLR4, AP3M2, PMEL, TRIP6, JUND, SPINK5, CXCL2, KRT16, LRIG1, TYRP1, FXYD6, KIAA0930, TPPP3, SPRY1, MT1X, GSDME, KRT6B, DNTTIP2, CRY1, WEE1, PI3, NUP58, PFKFB3, GLI2, DNAJC2,
STAM, TGFA, TNFAIP3, MAFF, CD9, CAST, MED17, DPM3, USP36, IL6R, HOMER3, LY96, KLHL21, NOAZFP, MAFB, AIM2, RBX1, CCL21, CCNH, REEP1, SETBP1, TEX30, S100A7, PLAAT3, HMGB2,
PFDN2, NGDN, RPP38, TWNK, TEX10, ADAMTS1, MAGOH, IL6, CXCL8, PSMD10, MAPKAPK5, KRT6A, CELF2, S100A12, MTMR11, NOP10, COL15A1, BMP2, SPRR1B, POP7, GNL3, MAPK1IP1L, SERPINB2, MAPK6, ISG20,
ID4, FGF13, TM4SF1, RAB38, IFI16, TYMP, TUFT1, DUSP7, CD36, FOSL1, STC2, EPHA4, CHIC2, HDAC9, TUBB2A, NECAP1, CCL19, ASPN, SLC6A14, CACNA2D3, COQ10B, GPX1, TMSB15A, CXCL14, KLHL18,
PTS, DDX39A, NOP2, CEBPB, BRD4, GPRC5A, POSTN, PHLDA2, RRP12, PDPK1, MCTP1, SMIM7, TMEM158, PDE4A, CDC25A, PGGHG, RAP1GAP2, YRDC, TIMM22, TIPARP, WBP11, AHNAK2, PKP1, DUSP4, PTBP2,
KRT14, KEAP1, HMOX1, TGIF1, TSC22D2, DDX10, FZD10, MT1E, CTSK, WDR82, MCUB, DDA1, ARHGAP26, KANK1, DSC1, KLK5, VCPKMT, ATF3, SIK1, LSM6, BTG3, CTPS1, PPIF, NKX3-1, NAA15,
PDE2A, HSPB8, KBTBD2, HIC2, AZGP1, PLK2, ODC1, SPARCL1, DCTN6, PSMD12, KIF5B, SLC16A6, MYC, HERC5, DDX21, SQSTM1, STK26, SGK1, LYPD3, CHERP, NDUFAF4, SUN1, S100A6, ARHGEF7, NXN,
IER5, CCR1, FAM131A, NDUFA6, ENTR1, DDX42, ABL1, IL1RN, FHL1, PUS7, FOSL2, DUSP14, VDAC3, SIRPA, CCL2, CCN3, KLK7, RAP2B, GATAD2A, HK2, NOP16, POLR1C, PTGS2, BRD1, CCDC86,
ESF1, CXCL13, MFAP5, SMAD1, ADAMDEC1, MBP, SLCO4A1, GADD45A, ENC1, TRIM29, PMP22, ARPP19, TMEM11, TUBB6, EPB41L3, GPNMB, ZCCHC2, KRT17, NAV2, PDLIM4, LRRC8B, MTERF3, DLX2, JMJD1C, THAP11,
KLF4, IRS2, ATAD2B, ENAH, TRAPPC3, FGL2, MICAL2, RGS5, CSNK1E, GLRX2, CXADR, PTRH2, TLK2, SCO2, TRPA1, ASAP2, SAT1, PDLIM3, GAL, PPP1R15A, GLA, SNAPC1, TASOR2

Down-regulated or lower (242):
UCP2, SCRG1, OS9, WWTR1, GAA, PDIA4, FABP7, OLFML3, HSPA8, TM9SF2, SMARCA1, CCR7, ALDH3A1, GPX2, RCAN1, GLB1, MAGED2, NUCB1, PSAP, PLS3, RNASET2, ALAS2, ALAD, HPGD, GBP1,
MALL, NLGN4X, QPRT, ADGRG6, PRKCA, PCDH9, ACAA1, ABCA8, SEMA3A, CRYBG1, MAP2K6, SHMT2, MET, TMT1A, FBN1, AKR1C3, SCNN1A, ABHD2, MAGT1, CYP4B1, AMIGO2, RPS6KA1, CD46, SH3YL1, HDAC6,
TM9SF3, LCP1, SLC15A2, DDOST, CARMIL1, SEL1L, GANAB, SPTBN1, FBLN5, ADAM10, SLC1A5, ERAP2, KRT19, FOCAD, BSG, PITX1, SSR3, PGD, SPINT2, NNT, TFRC, TSPAN6, AGRN, SYNGR2, ACSF2,
GPI, DSTN, SSR1, CFH, CCNG1, HOXB7, SLC26A2, LASP1, GMDS, HOXB6, SLCO1B3, CCN2, IARS2, FLNA, FABP1, GLG1, PGK1, DHRS3, ELP1, CAPRIN1, NEDD9, P3H1, GALNT10, BAD, TTC3,
NFATC3, STT3A, CLSTN1, LRP10, CLIC5, LAMB1, SND1, SGCE, FDXR, HBB, PDIA3, HSD11B1, EIF5, ACSM3, SPTAN1, SCGB1A1, PRKCSH, ERP29, TUBB2B, MAN2B1, UCHL1, MSR1, PPBP, ANXA6, NIPSNAP1,
SELENBP1, HAPLN1, ANPEP, APLP2, TNNC1, VDAC1, ACTB, LMAN1, CAV2, DSE, CALR, RHOA, ALDOA, HCLS1, DNAJC12, SERPINA3, MKNK2, DHCR7, PRKDC, HSPA5, IDH2, TWF2, UGT2B28, CADPS2, PLAC8,
TRAM1, CDC42, MAGED1, TMED9, TPP1, ABHD4, GRN, CDC20, HMG20B, OAZ1, SET, DCXR, KYAT3, ADD3, SORL1, ALDH1A1, SRPX2, EIF4G1, CANX, TOP2A, PHKB, P4HB, CAPNS1, VWA8, VCP,
KRT18, TBL1XR1, SLC35A5, KIFAP3, ALCAM, PDIA6, PDGFD, CFI, CD96, AKR1B10, LGALS3BP, CNN2, TUBB, SLC16A4, WDR1, UBA1, PREPL, DDB2, SLC2A10, PLA2G2A, C1RL, MCCC1, RBBP4, ADH5, GAP43,
TMBIM6, KRT7, NCKAP1L, ANGPT1, GDE1, CDC50A, APBB2, TSPAN13, LY75, HSDL2, SRP9, EPHA3, CEACAM6, LPCAT1, PCOLCE, IGFBP4, ACTA2, TAPBP, SLC4A1, RRBP1, TFPI, FLRT3, SLC1A1, DNAJC10, HOOK2,
ZBTB20, FBN2, KRT81, TGFBR2, TMEM135, AP2B1, ABCC3, HSP90B1, ERMP1, PKM, SEC61A1, GOLGB1, ESYT1, TWSG1, RXYLT1, STEAP3, HUWE1
